Organism: Homo sapiens
Source: Harmonizome dataset LINCS L1000 CMAP Signatures of Differentially Expressed Genes for Small Molecules
Set type: small molecule perturbation
Association: gene-small molecule associations by differential expression of gene following small molecule perturbation
Measurement: gene expression by L1000 assay

Increased expression (86):
TFAP2A, NPTX2, NIBAN1, SLC7A5, PCK2, LRRC15, MMP2, DPYD, LPAR6, LOC100505650, MFAP5, TPBG, CLC, SHB, DDIT4, SCGB2A1, CCND2, SAMSN1, GRB7, HOXB2, TPD52L1, PCP4, MME, CASP1, ZNF91,
CTNND1, SARS1, CXCL10, SULF1, P3H2, CAST, WT1, SLC38A1, ASNS, CHAC1, DENND1B, IDO1, IRF9, CXCL9, ARG2, NUPR1, AMIGO2, ANXA4, RCBTB2, CXCL11, TYROBP, HOXB6, GAGE3, HLA-DQA1, PMM2,
IFNAR1, QPCT, CPE, CPB1, EVI2A, SERPINA1, GBP1, TRDV3, WARS1, LYZ, ROBO1, HLA-DQB1, CADM1, 1060P11.3, EIF1, TES, COLEC12, PDGFRA, ST6GALNAC5, IPO13, CD38, S100A8, TRD, SCGB1D2, RGCC,
FGL2, DEPTOR, MYBL1, ARNT2, TFPI2, REG3A, PDGFC, TMEM158, XIST, GNLY, FTH1

Decreased expression (81):
- VAT1 (vesicle amine transport 1)
- PIP (prolactin induced protein)
- PROM1 (prominin 1)
- FOLR1 (folate receptor alpha)
- LIG1 (DNA ligase 1)
- CLU (clusterin)
- ECI2 (enoyl-CoA delta isomerase 2)
- DCXR (dicarbonyl and L-xylulose reductase)
- LTF (lactotransferrin)
- SACS (sacsin molecular chaperone)
- NUP62 (nucleoporin 62)
- MAN2B1 (mannosidase alpha class 2B member 1)
- VAV3 (vav guanine nucleotide exchange factor 3)
- TLE3 (TLE family member 3, transcriptional corepressor)
- GFUS (GDP-L-fucose synthase)
- GPX3 (glutathione peroxidase 3)
- KRT14 (keratin 14)
- PDLIM2 (PDZ and LIM domain 2)
- FASN (fatty acid synthase)
- MRPL12 (mitochondrial ribosomal protein L12)
- LYPLA1 (lysophospholipase 1)
- CCN2 (cellular communication network factor 2)
- RPL27A (ribosomal protein L27a)
- CSRP2 (cysteine and glycine rich protein 2)
- CDC25A (cell division cycle 25A)
- PRDX4 (peroxiredoxin 4)
- TCIM (transcriptional and immune response regulator)
- DEFB1 (defensin beta 1)
- RAD9A (RAD9 checkpoint clamp component A)
- NQO1 (NAD(P)H quinone dehydrogenase 1)
- TMED3 (transmembrane p24 trafficking protein 3)
- TCN1 (transcobalamin 1)
- HNRNPL (heterogeneous nuclear ribonucleoprotein L)
- S100A2 (S100 calcium binding protein A2)
- LPL (lipoprotein lipase)
- MSRB2 (methionine sulfoxide reductase B2)
- RPL37A (ribosomal protein L37a)
- SORBS3 (sorbin and SH3 domain containing 3)
- CHCHD7 (coiled-coil-helix-coiled-coil-helix domain containing 7)
- AK1 (adenylate kinase 1)
- SLPI (secretory leukocyte peptidase inhibitor)
- DDX3Y (DEAD-box helicase 3 Y-linked)
- NFIB (nuclear factor I B)
- ACBD3 (acyl-CoA binding domain containing 3)
- SET (SET nuclear proto-oncogene)
- CXCL14 (C-X-C motif chemokine ligand 14)
- ARFIP2 (ARF interacting protein 2)
- ITGB5 (integrin subunit beta 5)
- FLNA (filamin A)
- UBE2S (ubiquitin conjugating enzyme E2 S)
- MYBPC1 (myosin binding protein C1)
- RPS11 (ribosomal protein S11)
- JPT1 (Jupiter microtubule associated homolog 1)
- BST2 (bone marrow stromal cell antigen 2)
- STOM (stomatin)
- AQP3 (aquaporin 3 (Gill blood group))
- IGFBP4 (insulin like growth factor binding protein 4)
- TSPAN3 (tetraspanin 3)
- CD24 (CD24 molecule)
- EIF4A3 (eukaryotic translation initiation factor 4A3)
- NR2F2 (nuclear receptor subfamily 2 group F member 2)
- UGCG (UDP-glucose ceramide glucosyltransferase)
- QDPR (quinoid dihydropteridine reductase)
- ID2 (inhibitor of DNA binding 2)
- AFG3L2 (AFG3 like matrix AAA peptidase subunit 2)
- FABP5 (fatty acid binding protein 5)
- TNS1 (tensin 1)
- RPS4Y1 (ribosomal protein S4 Y-linked 1)
- RPL38 (ribosomal protein L38)
- CCND1 (cyclin D1)
- TENT5A (terminal nucleotidyltransferase 5A)
- LEPR (leptin receptor)
- PEBP1 (phosphatidylethanolamine binding protein 1)
- SPTBN1 (spectrin beta, non-erythrocytic 1)
- EFNB2 (ephrin B2)
- OXA1L (OXA1L mitochondrial inner membrane insertase)
- SETBP1 (SET binding protein 1)
- CHPT1 (choline phosphotransferase 1)
- EIF1AY (eukaryotic translation initiation factor 1A Y-linked)
- GMDS (GDP-mannose 4,6-dehydratase)
- KRT10 (keratin 10)

Gene list: BRD-K64642496_-666_JHUEM2_6.0_h_40.0_um
